Human CD4+lyphocytes 29 years vs 81 years GSE62373 aging:156
Homo sapiens, Enrichr library Aging Perturbations from GEO

Study: GSE62373
Set type: genes differentially expressed between older and younger samples
Resource: http://www.ncbi.nlm.nih.gov/geo/

Up-regulated or higher (181):
ACTB, ACTG1, ALOX5AP, AMY1C, ANP32B, ANTXR2, ANXA1, ANXA5, ARHGDIB, ATP5F1EP2, B2M, BTG1, CAMK2N1, CAP1, CBR3, CD2, CD3E, CD52, CD99, CDC37, CHPT1, CKLF, CLEC5A, CMTM8, COX4I1,
COX6C, COX7A2, COX7C, CRIP1, CRIPAK, CSNK2B, CST7, CTSB, CTSL, CXCR4, DAD1, DAZAP2, DNAJC8, DPYSL4, EEF1A1, EEF2, EIF1AY, EIF4A2, EMD, EMP3, ENO1, EPHB6, F2R, FAU, FTL,
GAPDH, GPR137, GPR61, GSTM1, GSTM2, H2BW1, HCP5, HDAC1, HEXB, HLA-B, HLA-DRB1, HLA-DRB3, HNRNPD, HOXB2, KDM5D, KRTCAP2, LAMC3, LAMP1, LOC613037, LTA4H, MARCO, MAT2A, MT1A, MT1X, MT2A,
MYB, MYL12B, MYL6, NAP1L3, NDUFA1, NEDD8, NOP53, OR51Q1, PABPC4, PCBP1, PCBP2, PCSK1N, PEBP1, PEX6, PFN1, PLP2, PRKCA, PSMB1, RACK1, RGCC, RHBDD2, RHOG, RN7SL1, RPL11, RPL12,
RPL13AP20, RPL13AP3, RPL13AP6, RPL14, RPL17, RPL18, RPL18A, RPL19, RPL23, RPL24, RPL27, RPL27A, RPL3, RPL30, RPL31, RPL35, RPL35A, RPL36AL, RPL38, RPL39, RPL4, RPL41, RPL5, RPLP1, RPLP2,
RPS10, RPS11, RPS12, RPS13, RPS14, RPS15, RPS15A, RPS16, RPS17, RPS18, RPS19, RPS2, RPS20, RPS25, RPS26, RPS26P11, RPS27, RPS27A, RPS28, RPS29, RPS3, RPS3A, RPS4X, RPS4Y1, RPS4Y2,
RPS6, RPS9, S100A10, S100A6, SARAF, SELL, SERPINB6, SH3BGRL3, SNHG5, SQSTM1, SRSF5, STAT4, SUN2, SYT11, TAP1, TBCD, TEX30, TGOLN2, TMEM258, TMSB10, TMSB4X, TOMM7, TPP1, TPRG1L, TPT1,
TSHZ2, TUBA1B, USP9Y, VIM, WASHC1, WDR6

Down-regulated or lower (419):
ABCA1, ABCB1, ACSL1, ACTN1, ADA, ADORA2A, AGMAT, AIRIM, AKR1C3, ALKBH8, AMD1, ANKRD36B, ANKRD55, APOBEC3A, AQP9, ARAP2, ARG2, ARHGAP9, ARID4A, ARID4B, ARL17A, ARLN, ATOSA, AUTS2, B4GALT5,
BAG3, BAG4, BAGE2, BAGE3, BAGE5, BASP1, BCL6, BCLAF1, BCOR, BEX2, BEX3, BIRC3, BOD1L1, BTK, C1GALT1, C21orf91, C3AR1, CA2, CBX4, CBX5, CCDC137, CCL20, CCL22, CCL8, CCNYL1,
CCR4, CCZ1B, CD2AP, CD3G, CD69, CD83, CD93, CDK12, CDK13, CDK5R1, CDR2, CEBPD, CENPK, CEP350, CEP85L, CERS6, CERT1, CGAS, CHMP2B, CHST15, CHST7, CHURC1, CLIC3, CLIC5, CLIP3,
CMSS1, COMMD2, CPEB4, CPVL, CREBBP, CREBZF, CRYZ, CSNK1G2, CST3, CWC25, CXCL10, CXorf38, CXXC5, CYRIA, DCUN1D1, DCXR, DDX17, DDX27, DDX6, DEFA1, DEFA1B, DEFA3, DHX38, DNAJA4, DNAJB1,
DNAJB14, DRAM1, DUS3L, DUSP5, DYRK2, EFNA1, EGLN1, EIF2AK2, ELF2, EMBP1, EPC1, EPHA4, ERGIC1, ERGIC2, FAM161A, FBLN5, FBXW7, FGL2, FN3KRP, FOLR3, FOSB, FSCN1, FYTTD1, GALNT4, GAPT,
GCC2, GIMAP2, GK5, GMCL1, GNA15, GNG8, GNL3L, GOLGA8A, GPA33, GPATCH3, GPHRB, GPR137B, GPR18, GPR84, GPRIN3, GRB2, GTF2H3, GTPBP8, GVINP1, GZMA, GZMB, H1-2, H2AC6, H4C14, HACD3,
HBS1L, HEBP1, HELZ2, HERC1, HERC5, HES4, HIF1A, HLA-DMB, HLA-DPA1, HLA-DQB1, HNRNPL, HOOK1, HSPA1A, HSPA1B, HSPA6, HSPB1, HSPH1, ICOS, ID2, IER3, IFI44, IFI44L, IFI6, IFIT1, IFIT2,
IFIT3, IKZF1, IKZF3, IL13RA1, IL18R1, IL18RAP, IL1A, IL1RN, IL4I1, IL6, IL6ST, INO80D, IRAK3, IRF2BPL, IRF8, ISG15, ITGA4, ITPRIPL2, JCHAIN, JPT1, KCNA3, KCNJ2, KDM6A, KMO, KMT2C,
KRCC1, LHFPL2, LMO2, LPP, LRRN3, LY6E, LYN, MAIP1, MAP2K4, MAP3K7, MAP3K8, MARCKS, MBP, MCMBP, MED1, MEF2A, MFF, MFGE8, MGST2, MIS18BP1, MIX23, MPP7, MRPL1, MS4A6A, MSC,
MX1, MYC, NAA16, NAA60, NBL1, NECTIN3, NEU4, NFAT5, NKRF, NMRK1, NOG, NOTCH1, NPAT, NR2C2, NR4A2, NRIP3, NUCB2, NUCKS1, NUFIP2, NXPE3, OAS1, OLIG1, ORAI1, OSBPL8, OXR1,
PARP9, PASK, PCF11, PCYOX1, PDCL, PDHX, PELO, PERP, PHACTR2, PHC3, PIK3AP1, PLAC8, PLAG1, PLEKHA1, PLEKHB2, PLLP, POLR1E, POM121, PPP1R16B, PPP2R5E, PPTC7, PRKCE, PRKD3, PRMT2, PTGDS,
PTGER2, PTPRC, RAB31, RAB32, RAD21, RALBP1, RAPGEF6, RASA2, RASGRP3, RBAK, RBM12B, RBM33, RHOQ, RIN2, RNF113A, RNF125, RNF144B, RNF19A, RORA, RPAP1, RPAP2, RRP15, RSAD2, RTKN2, RYBP,
SBDSP1, SBNO2, SCARNA9, SELPLG, SEPTIN6, SERPINB1, SESTD1, SF1, SF3B1, SFMBT2, SH3YL1, SHTN1, SIGLEC10, SIKE1, SIRAL2, SLAMF7, SLC15A4, SLC16A10, SLC16A6, SLC25A36, SLC2A6, SLC39A6, SLC5A3, SLC7A6OS, SLFN5,
SMYD3, SNAP47, SNORD13, SNORD46, SNRPD3, SOCS3, SP100, SP110, SPATA13, SPI1, SPIN1, SPINK1, SPTBN1, SPTY2D1, SRFBP1, SSH1, ST13, ST6GALNAC1, SWAP70, SYAP1, SYK, TACSTD2, TAOK1, TBC1D23, TBC1D9,
TCF4, TENT4A, TENT4B, TESC, TGFBRAP1, THRAP3, TIA1, TIAM1, TIMM10, TIPE1, TMEM154, TMEM51, TNFAIP6, TNFRSF10A, TNFRSF9, TNFSF13B, TNFSF8, TNIK, TNS3, TPM4, TRIM38, TRIM52, TSLIG2, TSPAN13, TSPAN33,
TSPAN5, TUBB6, TUBD1, TUT4, TUT7, TYW3, UBE2H, UBN2, UGCG, UGGT1, UHMK1, USP10, USP33, UTP23, VAMP4, VPS33A, WASHC2A, WHAMM, XAF1, XRN2, XYLT1, YBX3, YME1L1, ZBP1, ZBTB10,
ZBTB20, ZBTB40, ZC2HC1A, ZEB2, ZFHX3, ZFP30, ZFP91, ZFX, ZKSCAN1, ZMYM5, ZNF234, ZNF264, ZNF281, ZNF326, ZNF641, ZNF644, ZNF669, ZNF91, ZRANB1
